Gene set: 8-azaguanine-1791
Species: Homo sapiens
Database: Enrichr library Old CMAP
Set type: genes differentially expressed after treatment with a drug or compound
Resource: http://www.broadinstitute.org/cmap/

Up-regulated or higher (100):
- ACKR3 (atypical chemokine receptor 3)
- ADM (adrenomedullin)
- AKAP12 (A-kinase anchoring protein 12)
- ARC (activity regulated cytoskeleton associated protein)
- ATF3 (activating transcription factor 3)
- BCL2A1 (BCL2 related protein A1)
- BHLHE40 (basic helix-loop-helix family member e40)
- BLZF1 (basic leucine zipper nuclear factor 1)
- BMP2 (bone morphogenetic protein 2)
- C3orf52 (chromosome 3 open reading frame 52)
- CCL20 (C-C motif chemokine ligand 20)
- CCN1 (cellular communication network factor 1)
- CCN2 (cellular communication network factor 2)
- CD83 (CD83 molecule)
- CEBPB (CCAAT enhancer binding protein beta)
- CHAC1 (ChaC glutathione specific gamma-glutamylcyclotransferase 1)
- CLDN1 (claudin 1)
- CSF2 (colony stimulating factor 2)
- CXCL1 (C-X-C motif chemokine ligand 1)
- CXCL2 (C-X-C motif chemokine ligand 2)
- CXCL3 (C-X-C motif chemokine ligand 3)
- CXCL8 (C-X-C motif chemokine ligand 8)
- CYP1B1 (cytochrome P450 family 1 subfamily B member 1)
- DDIT4 (DNA damage inducible transcript 4)
- DHRS2 (dehydrogenase/reductase 2)
- DUSP1 (dual specificity phosphatase 1)
- DUSP10 (dual specificity phosphatase 10)
- DUSP5 (dual specificity phosphatase 5)
- EDN1 (endothelin 1)
- EGR1 (early growth response 1)
- ETS2 (ETS proto-oncogene 2, transcription factor)
- FOS (Fos proto-oncogene, AP-1 transcription factor subunit)
- FOSL2 (FOS like 2, AP-1 transcription factor subunit)
- G0S2 (G0/G1 switch 2)
- GADD45A (growth arrest and DNA damage inducible alpha)
- GADD45B (growth arrest and DNA damage inducible beta)
- GPRC5A (G protein-coupled receptor class C group 5 member A)
- H1-0 (H1.0 linker histone)
- H1-10 (H1.10 linker histone)
- H2AC25 (H2A clustered histone 25)
- HBEGF (heparin binding EGF like growth factor)
- ICAM1 (intercellular adhesion molecule 1)
- IER2 (immediate early response 2)
- IER3 (immediate early response 3)
- IL11 (interleukin 11)
- IL1A (interleukin 1 alpha)
- IL1B (interleukin 1 beta)
- IL24 (interleukin 24)
- IL33R (interleukin 33 receptor)
- IL6 (interleukin 6)
- INHBA (inhibin subunit beta A)
- JUN (Jun proto-oncogene, AP-1 transcription factor subunit)
- JUNB (JunB proto-oncogene, AP-1 transcription factor subunit)
- KLF10 (KLF transcription factor 10)
- KLF2 (KLF transcription factor 2)
- KLF5 (KLF transcription factor 5)
- KLF6 (KLF transcription factor 6)
- KLHL20 (kelch like family member 20)
- KRT16 (keratin 16)
- KRT17 (keratin 17)
- KRT33A (keratin 33A)
- KRT34 (keratin 34)
- LIF (LIF interleukin 6 family cytokine)
- LOC100288387
- MAFF (MAF bZIP transcription factor F)
- MAST4 (microtubule associated serine/threonine kinase family member 4)
- MCL1 (MCL1 apoptosis regulator, BCL2 family member)
- MYC (MYC proto-oncogene, bHLH transcription factor)
- NEDD9 (neural precursor cell expressed, developmentally down-regulated 9)
- NFKBIA (NFKB inhibitor alpha)
- NR4A1 (nuclear receptor subfamily 4 group A member 1)
- PHLDA1 (pleckstrin homology like domain family A member 1)
- PMAIP1 (phorbol-12-myristate-13-acetate-induced protein 1)
- PPARD (peroxisome proliferator activated receptor delta)
- PPIF (peptidylprolyl isomerase F)
- PPP1R15A (protein phosphatase 1 regulatory subunit 15A)
- PTGER4 (prostaglandin E receptor 4)
- PTGS2 (prostaglandin-endoperoxide synthase 2)
- PTX3 (pentraxin 3)
- QKI (QKI, KH domain containing RNA binding)
- RGS2 (regulator of G protein signaling 2)
- RHOB (ras homolog family member B)
- RND3 (Rho family GTPase 3)
- RRAD (RRAD, Ras related glycolysis inhibitor and calcium channel regulator)
- SAT1 (spermidine/spermine N1-acetyltransferase 1)
- SERPINB2 (serpin family B member 2)
- SGK1 (serum/glucocorticoid regulated kinase 1)
- SNAI2 (snail family transcriptional repressor 2)
- SOD2 (superoxide dismutase 2)
- SPRY2 (sprouty RTK signaling antagonist 2)
- STC1 (stanniocalcin 1)
- STC2 (stanniocalcin 2)
- TIPARP (TCDD inducible poly(ADP-ribose) polymerase)
- TNFAIP3 (TNF alpha induced protein 3)
- TSC22D1 (TSC22 domain family member 1)
- UPP1 (uridine phosphorylase 1)
- VEGFA (vascular endothelial growth factor A)
- WDR33 (WD repeat domain 33)
- ZC3H12A (zinc finger CCCH-type containing 12A)
- ZFP36 (ZFP36 zinc finger CCCH-type)

Down-regulated or lower (100):
RBL1, PLK1, METTL4, NDC80, SYNRG, NDST2, RPS6KA1, VANGL1, STXBP3, TBK1, RAB20, PEX11B, UBE2O, POU2F1, HEY1, PMP22, ID1, SIAH2, POLG2, ZFC3H1, CDCA8, TROAP, MAP4K3, FYCO1, PSRC1,
S100PBP, MCM10, SCO2, KEAP1, RBM4B, TNFRSF1A, RSBN1, FPGT, KIF11, MED4, PUDP, ZNF638, APPL1, KIFC1, FZD2, ACAP2, PCF11, ASPM, ZNF248, MRTFB, LOC220594, PARG, DKFZP586I1420, ANKRD11, WNT5A,
ABCC5, ZFYVE26, BUB1B, CCNA2, MAD1L1, SALL2, EFNA4, NPIPA1, LOC100272216, ATP8B1, TTK, ZCCHC24, SUOX, NEIL3, GPSM2, SAP30L, HOXC6, TTI1, HOXA5, XPC, HOXA9, PLEKHA5, DNA2, WDR44, ANKRD17,
PCTP, PPARG, C1orf115, KIF14, PAX6, RBBP6, CEP76, NCAPH, MPHOSPH10, DHX57, FASTKD1, BHLHE41, UNC50, ARHGEF3, GRHL2, CBR3, TMEM267, RNF25, KIF18A, ANKZF1, CHD8, KIF15, IFIT1, ZBED5, FBXO34
